NOM1
Homo sapiens, CM4AI KOLF21J CRISPRi Gene Perturbation Atlas, Harmonizome

Up-regulated genes (212):
OCSTAMP, PLEKHS1, MAGEA2, UBASH3B, ADRA1B, MS4A14, ACKR5, RSPH1, THSD1, DEFB124, KCNA6, SPATA9, S100A4, TRAPPC10, SMARCAD1, AADAT, CLIP4, UPK3B, PTGER1, ERFL, B3GNT8, MEST, KIF21B, SMPD1, TAS2R13,
C2CD4B, FCGR2B, TMEM45B, NRROS, PRSS21, ESAM, MAP4K4, ANKRD60, AVPR1A, PRICKLE4, CXCL2, HSFX3, MSMP, CIROZ, EPN2, ESPNL, ABHD15, TMEM135, TRPC7, DNAAF19, PCDHGA3, AZGP1, SMTNL2, OOSP1, NTSR2,
GAS2L2, GATAD2A, HKDC1, WDR33, OR2B6, P2RX6, ALOX5AP, SPINK14, MSN, CNOT6, TBPL2, CX3CL1, EXOC1L, ADGRE3, STPG3, OR51B2, MS4A18, ZDHHC19, ODAPH, FAM240A, CYP2J2, H3-5, TTC9B, CXorf65, TCF23,
CAPN8, KCNK9, TBC1D28, ACSM5, OR7C1, SIRPG, DMP1, AHSG, GPR137C, PCDHB13, ORMDL1, INCENP, CSAG2, LRRC31, ART1, ABLIM3, NPPA, CD274, PTGFRN, GUCY2D, TGM7, SBSN, SERPINC1, DLK1, AQP6,
CNTN2, CFB, FOXL1, C20orf144, CLEC2A, CDKN2B, FCMR, WDR81, SRARP, MEIOSIN, SPDYE2, PGM1, GRIN2C, TMPRSS13, MLN, LCN12, SLC25A41, POU2AF1, LIPJ, OR5B12, POTEF, LRRC38, MGAM, BMX, AVP,
SEC24A, POSTN, LY96, SLFN12L, GNE, ERC1, GPRASP1, SLC25A31, WWP2, DRD2, SPRED2, CTSW, DLL4, TLE6, CACNG1, TICAM1, CKLF, GLP2R, CLEC19A, ADGRG1, IHO1, R3HDML, SPMIP10, CCR3, PCDHGA11,
C1QL4, ITGB2, DNAJC15, DYNLT4, TDRD1, RAD51AP2, CSF3R, TOM1L2, MEIG1, RNF24, UGT1A6, CLEC1A, STRC, HES5, OR2I1, ERICH4, RHAG, TRPM5, ADAM2, CIMIP2A, MOGAT3, CHIT1, ODAM, BTNL9, PADI6,
SCUBE1, RPTOR, SERPINB2, BTNL8, GBP6, PCDHGA2, TAS2R39, OR9Q1, BABAM1, KLK5, C22orf42, OR56A4, GPR21, OR1A1, CYP4B1, ZNF250, CLDN14, TASOR, EZHIP, SH3RF3, BTG4, ARHGAP36, C5AR2, CRH, LIMS3,
LHX1, TSPAN4, DCD, ACTL10, CDC20B, CEACAM8, NCBP2L, BHLHA9, NOMO1, KLK15, DHX35, SLC34A1
